Perturbed factor: CREB1 (DataSet_01_272)
Species: Homo sapiens
Database: KnockTF
Method: differential expression after knockdown or knockout of a transcription factor or cofactor; direction is not given

Most changed genes, in the source's order (500):
PHGDH PSAT1 CSTB RAB8B USP38 GPT2 ANXA1 TMEM154 DYNLRB1 PIP4K2A METAP2 PRDX3 DESI1 ACTG2 MED20 MAPK3 ASGR1 ARPC1A ZCCHC9 PKIA EVI5L TMEM98 SIX6 RPUSD4 HPGD
ANTKMT TNFRSF4 MRFAP1 ALOX5AP SNX27 ALDH1A2 GIMAP1 GIMAP4 PIMREG GAPVD1 MTPN SH3TC1 RAB3GAP1 MBP CBS ATOX1 TRIM8 IGF2BP3 VPS26A RGS18 ALDOC SLC7A5 MAP6D1 SEC22B RFC3
POLA1 ADIPOR1 KRT1 PTMA DCTPP1 LYAR VPS37C HCLS1 CLCN3 NUCLEOLIN GOLT1B FAM117B ANXA2 BRIX1 CD96 RDH11 FYB1 ARHGEF10 ATP6V0A2 STAMBP NKG7 LOC147727 PMEPA1 GPSM1 VPS37B
NMI EIF2S1 STX3 HINT3 LRP8 KCNMB1 HMGCS1 TXN MAP3K7 ALCAM ATP6V1A CD248 ZFAND6 SRGN MBNL1 LTB FASN SCNN1D PTBP3 ELMO1 RAB22A HHIP WBP2 MKRN2 LOC93622
SERPINE2 SNAPC3 POLR3C SPOCK2 CDC42SE2 H2AC19 CRADD NINJ2 ADPRS FTO ANKRD37 JUN IFT122 CRK RNF34 BTG3 HES4 AK2 FAM131A ELOVL5 PGGHG ATP6V1B2 DLAT CHST7 EDEM1
NKD2 LIPA DTX1 HSDL2 TRPV2 TXNDC12 TBL1X ZNF518B TMEM26 TRAF3IP2 ACTN1 FDPS HKDC1 TFDP1 MCM10 PDK3 LOC728643 MORF4L1 UBE2V2 FYCO1 SLC7A1 CDK5RAP3 FAM27C LGALS1 H2AX
PLS1 SPHK2 EXOSC6 DPM3 BCAT1 TOX TIMM22 CCP110 SIX5 NOTCH3 CD6 TMEM9B EMC6 RHEB CRIP1 EIF3J WDR75 USP11 MTMR6 MTHFD2 CYRIB PFKFB4 STC2 NUMB LITAF
RFTN1 CYP4V2 MYOM2 SLC44A1 SERBP1 KPNB1 TKTL1 XPR1 UBXN4 LOC284023 CD83 NUP160 REXO1 IGLL1 JAM3 KLF13 AP3M1 MICB ACTR1A SELL MYCN EFCAB14 PPM1H MTO1 APIP
KPNA3 HAVCR2 NIPSNAP2 MLEC MTHFD1L NFKB1 CCDC92 SPSB3 KBTBD2 TSEN54 PTGER4 CAND1 CLIC4 ZMYND11 ARHGDIA KIAA1191 RBM23 USP14 DRAP1 GPKOW TMED4 SLC38A2 SAMD9 PEA15 PAFAH1B1
CCDC90B SHMT2 CENPN PLPPR2 HMGA1 NKIRAS1 COQ5 ITM2A SLC35B3 FAM111A ASS1 TRIB3 BRSK1 PDXK TNPO3 LDLR PPP1R18 ARHGAP1 MSX1 ATP6AP1 REEP5 E2F2 IRAG2 RRAGA NUDT15
TM6SF1 ITM2C CD3E LRRC28 GOT1 ST6GALNAC6 HDDC2 ARL4C BLOC1S1 LEF1 CHURC1 RPL29 GINS3 GAS7 EEIG2 ITGA5 GPR180 CNOT9 CUEDC1 CCDC71 IVNS1ABP RPRD1A XRCC5 DLEU2 NT5DC2
TOMM70 MMD MRPL42 CMPK1 PRPS1 PITX1 SLC4A7 NICN1 EMG1 UBASH3B ISOC2 ITGA4 RAP2A TLK1 RPL22 CDKN2AIP PLPBP CLEC11A CYB561A3 MNX1 MRPL52 SLC1A5 ANXA2P1 SLC33A2 CD48
PYCR2 MFSD6 APBB3 SLC25A37 COTL1 KCTD10 IPO5 SPC24 VWCE SNORA12 SLC30A7 GALK1 CCSER2 TBCE KLC1 BCL2L12 GARIN5A BIRC2 IFITM1 SPNS1 RNF4 STX6 AUH LMBRD1 INSIG1
GATD1 H2AC25 ATP5MC1 SMARCA2 TPST2 RPL8 PDHB DDOST TRAPPC6A JUND H2AC20 ATL3 DNAAF5 THY1 MAPRE2 DDAH2 WSB1 SLC35F1 TLN2 NSUN6 RAPGEF1 GNA15 RXRA UBE2J1 NUTF2
HTR2B CD7 YARS1 GIT2 GBE1 PAG1 CD69 GARRE1 ZDHHC24 ETF1 RBSN ZFYVE21 CCDC25 ABCG1 STK17B CLDN12 AZI2 FAM89B PLAC8 KBTBD8 TGDS RGS10 H3-3B ALAD IRAK1
SCAND1 SS18 ADCYAP1 MORF4L2 RHOC MSRA AMD1 ROMO1 GNE SIPA1L2 SLAMF6 DYNLT1 IMPA2 PCNX1 RAB1A SPIRE1 RAB2B RO60 SEC61A2 FRMD8 RAC1 LCK MYH9 LY96 FAM174B
PRNP ZFPM1 TYMS EHD4 ALS2 CRYL1 SAR1A LTV1 PM20D2 SELENOS CD1A HMMR AARS2 SNORD69 YWHAZ GPI SWAP70 CDH2 CD1B NUP54 GYPC POLR3GL FXYD2 NCAPG TSTD1
ANXA11 ZNF467 IL1R2 TSEN34 MRPL17 SASH3 SARDH LIMA1 SIRPG TMEM184C ADORA2B FRAT2 ROPN1L ATP6V0C TRIM44 RPL35 ASH2L IFNGR2 CD244 ANXA3 CTXN1 TAGLN2 MYL12A CLINT1 ACACA
NABP2 CD79A BLOC1S4 ABCC4 RIPOR2 TSPYL1 WDR41 MOV10 LOC493754 GUK1 SPRED1 SETDB2 LIN7B TMEM156 HELZ2 ATG16L1 TRAPPC5 SIVA1 ULK1 SPA17 GTF2H1 CAPZA2 BECN1 LGTN MYO1B
PPP1R16B NRIP3 CA11 VCF1 SC5D PSMD5 SCD GUSB SPN CNFN LOC152217 MRM3 MEX3B ZNF22 PCK2 CDK5 GNB1L CARD8 TRMT61A PSMB5 TGOLN2 DNLZ STAU2 SEM1 RAB21
